Organism: Homo sapiens
Source: Enrichr library RNAseq Automatic GEO Signatures Human
Set type: genes differentially expressed between conditions of a GEO RNA-seq study

Up-regulated or higher (250):
LRRC20 ZNF575 TUB ZBTB22 MAGI2 RP11-651P23.4 ABHD14A AMZ2 RPTOR AKAP19 ACOT13 IBTK DENND5B IRGQ BRAT1 UNG CHL1 ZKSCAN2 ZNF524 DNAJC4 COBLL1 FOXRED2 DGCR2 AL135787.1 GCK
FGFRL1 SPON2 SLC35G1 GLI1 RP11-291L22.9 SQSTM1 SNTA1 G6PD PPDPF C1orf56 FOXP4 HLTF SLC25A6 PRR3 VAT1 ZNF676 TIGD6 OGFOD3 SAMD1 PDE3B ADGRB1 MITF STN1 MN1 GPHN
FOXO1 PER3 KLF15 NDUFB10 ZMIZ1 RBM15B FAAHP1 HCFC1R1 ZBED3 EDNRA AKT1S1 USP3 RPL13 AKR1C2 SLC25A38 SOX6 VASH2 GLCCI1 AL031664.1 MRPS30 ZNF138 ZNF844 IGSF8 ABCC11 DNASE1L3
MEGF8 EIF3L FEM1A MLST8 PLCD1 TIMM9 EIF3F INTS15 ADAMTS3 MYPOP CRTAP PGLS TMTC2 AP5S1 TSKU CUTC MTO1 RTL8A CYGB RXRA COX7A2L FOXJ3 GSTZ1 TBX3 ARHGAP42
EPHX1 HAS2 GRHPR XYLB ZNF775 TMEM8B TNFRSF9 LRP3 NET1 SOX4 RP11-574F21.3 SGCG HDDC3 SESTD1 SLC25A42 MCC FTH1 TBC1D16 FBXW5 NOP53 RXYLT1 TXNRD3 FAM156B OMA1 WDR3
KAZN RPRD1B SOX8 PHB2 ZNF74 ZNF608 RPLP0P2 METTL9 APCDD1 NFIB B3GNT9 ABCD2 RPL19 FBXO15 OXA1L TSPAN11 COL16A1 CTDNEP1 MMP14 RPL32P29 CEL LCMT2 ACVR1C SMYD3 MRPL30
TXN2 METRN ADRB1 EEF2 KLHL10 ZNF385B FAM131B SCAP BOD1 VEGFD TTC39C AC004967.7 PTPRK DACT3 SNX18P3 OAF DNAJB13 FBXO17 MON1A DZIP1 COL4A6 MRPL55 STUB1 ZNF358 COPS8
TPRN NR0B1 SPOCK2 SLC25A16 FHIT SIGMAR1 NEK9 ZCCHC14 TMEM64 ACSM3 MAB21L1 ZNF90 TMEM256 AC096949.1 RTL9 FTH1P20 APEX2 PRMT7 DPH5 CASK BCL2L11 SPHK2 ADCY10P1 WASF3 HSPB6
EIF3E RAB4B-EGLN2 RNF167 NME4 FAM3A APEX1 ABHD14B DCAKD ZNF519 BTG1 HELQ THAP11 DOLPP1 OPA1 SEMA4F SYS1-DBNDD2 RASD1 PXMP4 RP5-1000K24.2 ATRAID SMARCD3 CDK4 ADAMTS15 WBP1 EBF1
DNAAF8 MTCO1P12 GEMIN8P4 EFR3B DGLUCY ZNF581 ADISSP NFIA ZNF77 MRPS12 PIK3R2 SAC3D1 AHCY RP13-33H18.1 SIAH1 PAIP2B ADCY1 CLDN23 ANKRD13B SLC2A4RG VPS26B ADGRA3 CSRP2 MT-ND1 CRIPAK

Down-regulated or lower (250):
C5AR1, KCNK6, C5orf46, MZT1, FCHO2, CASS4, IL18BP, ARHGDIB, MAP3K7CL, GPR183, RASGRP4, TNFRSF1B, EHBP1L1, SLCO4A1, EMB, MFSD1, MYO7A, TRAF5, TTN, IL6, ZNF137P, RASA2, BICD1, NEXN, LPCAT2,
GLA, HCLS1, GLS, HLA-DPA1, RP3-449O17.1, MYH3, GPSM3, TLR8, DOCK2, PIH1D1, SLC16A10, PARP15, GOLT1B, FLI1, CD163L1, PTPRJ, PPME1, IKBKB, NAIP, DDAH1, FMNL3, LILRA6, KYNU, MYO1G, KRT34,
ST8SIA4, SEC14L1, TMSB4X, CSRP1, LILRB5, CRYBB1, ERRFI1, FGF1, ELMO3, HPCAL1, DEF6, SVIP, MERTK, BRME1, TMEM106A, PRLR, DNAJB4, CTSV, ARL11, MNMIP1, TLR6, CALM2, IPPK, MICAL2, XDH,
SLAMF8, TUBA1A, E2F2, ARHGAP18, ZC3H12D, TLDC2, CCDC82, TBXAS1, LIMD1, CYP2S1, MCTP1, GALNT14, CEMIP2, EOGT, SEPTIN6, CAB39, MPP4, C1QC, MYADM, TFEC, AKAP6, GNA15, FUCA1, GCNT4, MBNL1,
MAFK, CDKN2D, LMCD1, C1orf198, LILRB2, FRMD4B, FCGR2C, MAP3K14, SH2B3, AP1S2, RPL7P1, ATP11C, GCNT2, PTAFR, FKBP15, PMFBP1, SGK1, CAPG, WSB1, DOCK4, MAGI1, FGD2, P2RY13, VMP1, FGD3,
IER3, INKA2, TMIGD3, CSF3R, NTAN1, ADGRE5, POU2F2, ARHGAP4, IL10, CTSB, BATF3, SIGLEC11, MAP2K1, AOAH, NEK7, CORO1A, LRRFIP1, ARRB2, SGK3, ETS2, DNAAF19, PDCD1LG2, RIPK3, RAB43, VSIG4,
C1QB, ARHGAP9, IFI30, LAPTM5, STAB1, CTSZ, CCL8, GATM, ATG101, TAGLN, UACA, FGD4, DISC1, ADORA3, IRAG1, BTBD19, P2RY6, APBA1, TNFAIP1, ALOX5AP, SLC11A1, CHST7, AGO4, RNF144B, KRT8,
DBNDD2, SLC16A12, SIPA1, AOPEP, RNASE1, ZDHHC2, IL4R, NFKB2, BIRC3, CCN2, PLAT, IL1R2, CD74, GNPTAB, TGFA, LY6G5B, INKA1, RHOC, VSIR, ANAPC4, GIMAP1-GIMAP5, SCHIP1, SPTLC2, SEMA4A, LTB4R,
TCP11L1, YIPF1, VAMP8, RHOG, CFP, CD163, TES, SRGN, ETV5, KRT18, PLEKHA2, THBS1, RAB17, RHBDF2, MARCHF1, LILRA2, MBD2, EHD4, STARD13, KMO, TLR2, STXBP3, TMEM236, IL18, DENND3,
TEAD3, FPR1, MYO1F, IL27RA, ARID5A, RCAN1, HLA-DQA1, ABTB1, RPS6KA1, ZNF267, SIGLEC10, PACC1, AC108463.2, SEPTIN7P2, PIGA, ARHGEF28, CD2AP, MYO5A, FCGR1A, ARID3B, CD9, RAI14, ZNF799, DOK2, NRXN2

Gene list: Serine Uptake Curbs Adiposity GSE135155 1
Study: GSE135155
